N-Nitrosodiethylamine-34 mg/kg in Saline-Rat-Spleen-3d
Rattus norvegicus, Enrichr library DrugMatrix

Set type: genes differentially expressed in rat or human cells and tissues after a compound
Resource: https://ntp.niehs.nih.gov/drugmatrix/

Up-regulated or higher (332):
Acp5, Acta2, Acyp1, Adgre5, Adora3, Adprs, Akr1b1, Aldh3a2, Alpk3, Anapc5, Anpep, Anxa1, Apoa1, Arhgap27, Arhgap45, Arhgdib, Arhgef18, Arpc1b, Asic3, Asxl1, Atg16l1, Atp1b3, Atp5pb, Atp5po, Baat,
Bcap31, Bri3, Bst1, Bzw1, C17h6orf62-ps1, C1qb, C1qbp, C1qc, C1s, Ca3, Canx, Capn15, Cavin1, Ccl5, Ccng1, Ccni, Ccnt2, Cd36, Cd40, Cd48, Cd53, Cd63, Cd8a, Cdc42, Cept1,
Cert1, Chkb, Chtopl1, Clec4a3, Clic2, Clic5, Clps, Clu, Cmtm7, Cndp1, Cnp, Coa4, Comt, Copa, Copb2, Cops4, Cops9, Cox5a, Cp, Creld2, Cstb, Ctsc, Ctss, Ctsz, Cxcl10,
Cxcl11, Cycs, Dapk1, Ddx27, Degs1, Dock8, Drosha, Dstn, Dusp2, Dusp7, Eef1g, Entrep3, Ets1, Ewsr1, Faap24, Fabp4, Farsb, Fbxl5, Fbxw11, Fcna, Fermt3, Fgl2, Fkbp11, Fmnl1, Fnbp4,
Foxn3, Fth1, Gbp2, Gda, Gdi2, Ghdc, Gja1, Glcci1, Gldc, Glmp, Glod5, Glul, Golga7, Gphn, Gspt1, Gsta2, Gsta3, Hck, Herpud1, Hfe, Hikeshi, Hmgn3, Hmox1, Hnrnpa1, Hnrnpf,
Hnrnpk, Hsbp1, Hspa5, Hspa8, Htra1, Iah1, Ibsp, Id3, Idh3g, Il2rg, Il33, Impact, Inpp5b, Ipo7, Irf1, Irf5, Itgb2, Jagn1, Jchain, Katnbl1, Kcna2, Kdelr2, Pnp, Lck, Lgals3,
Limd2, LOC100910973, LOC120101643, LOC498277, LOC641523, LOC685548, Lrba, Lsp1, Lyar, Lyz2, Mag, Map2k5, Map3k12, Mbtps1, Med23, Mfge8, Mgat3, Mob1a, Mpc1, Mrpl32, Mrps5, Mxd4, Myh9, Ndfip1, Nedd4,
Cbfb, Nherf1, Nisch, Nlgn2, Nme2, Npm1, Nptxr, Npy, Nr1h3, Nudt21, Numa1, Numb, Nup153, Nup88, Ogt, Ostf1, P4hb, Pabir1, Papss1, Pdia3, Pdia4, Per1, Pfdn5, Pgam1, Pgap6,
Pik3cd, Pilrb2l2, Pip5k1c, Pitpnm1, Pkd2, Pkib, Pklr, Plac8, Pld2, Plekha1, Pnrc1, Pnrc2, Pold4, Polr1h, Pon2, Ppp1ca, Ppp1cb, Ppp1cc, Ppp2r1b, Ppp4r3a, Prdx1, Prex1, Prkd3, Prpf3, Prpf39,
Prpsap2, Prr14l, Psma1, Psma2, Psmb10, Psmb9, Ptcd3, Ptgds, Ptpn18, Ptpn7, Ptprc, Ptpro, Pxmp4, Pycard, Rab11b, Rab3ip, Rab5if, Rai14, Ranbp9, Rarres2, Rasa3, Rbl2, Rbm3, Rheb, Ripk1,
Ripk3, Rpl10, Rpl10a, Rpl12, Rpl29, Rpl35a, Rpl6, Rps11, Rps19, Rps20, Rps3a, Rps5, Rps7-ps20, Rrp7a, RT1-Da, Rtcb, Sash3, Sdcbp, Sdf2l1, Selenop, Septin1, Septin2, Serp1, Serpinb9, Serpini2,
Sft2d1, Shisa5, Shmt2, Skap2, Slc25a3, Slc40a1, Slc48a1, Slc66a3, Smad5, Smco4, Smim14, Snrpel1, Snx2, Snx3, Snx5, Xdh, Spcs3, Spic, Srsf11, Srsf5, Suclg1, Tacr1, Tagln, Tarbp2, Tbca,
Tcf7, Tgoln2, Thoc5, Tmed10, Tmed2, Tmem248, Tnf, Tnfsf12, Tns1, Tpm2, Tpm4, Tpt1, Tram1, Trim5, Tsc22d1, Tsc22d3, Txnip, Uqcrc2, Usp2, Vcam1, Vipr1, Vmp1, Vps29, Vps51, Wipf1,
Yipf5, Ythdf3, Zcchc7, Zfp36l2, Zfp414, Zfp868, Zfp91

Down-regulated or lower (268):
Abcb10, Abcb6, Abtb1, Acadl, Akap17a, Alad, Alas2, Alox15, Amfr, Anp32e, Ap1s2, Ap2m1, Arf5, Arhgap11a, Arid2, Arl2bp, Arl5c, Arl6ip5, Asns, Atosb, Atp5f1c, Atp5mc3, B3GNT1, Babam2, Bcas2,
Bnip3l, Btg2, C1qa, Ca2, Calm3, Carhsp1, Casp2, Ccna2, Cd74, Cdc45, Cdca4, Cdca8, Cdh1, Cdipt, Cdk1, Cdkn2c, Cdr2, Cenpt, Ckap5, Clk3, Clns1a, Clta, Cnn2, Cnot8, Cnppd1,
Cox18, Cr1l, Ctsf, Cul3, Cxcl12, Cxxc5, Cyb5a, Ddx24, Ddx6, Dhrs11, Diaph1, Dnajc9, Dohh, Dut, Eef1b2, Eef2, Eif2s1, Eif3g, Eif5, Eln, Emb, Etf1, Fancd2, Fbxo7, Fcgrt,
Fen1, Flna, Fn3k, Fos, Furin, Gadd45a, Gars1, Gata1, Gmfg, Gpcpd1, Guk1, Gypc, H1f0, Haus4, Hbs1l, Hdac1, Hk1, Hmbs, Hmga2, Hmgb2, Hmgn1, Hspe1, Ifrd2, Ikzf5, Incenp,
Ip6k1, Irf2bpl, Irf7, Isca1, Itpa, Kcnn4, Kel, Khk, Kifc1, Klf6, Kmt5a, Larp4b, Lgals3bp, Lig1, LOC100125365, LOC120102456, LOC366772, Lsm14a, Lsm5, Lyl1, Lypla2, Macroh2a1, Maf1, Marcks, Mdc1,
Memo1, Mfn2, Mgp, Micos10, Mier1, Minpp1, Mki67, Mknk1, Mmp14, Mpp1, Mpst, Mrpl28, Mrpl9, Mrps12, Mrps35, Msl2, Mta2, Mthfd2, Mybl2, Nap1l4, Ncapd2, Ndufa3, Ndufa5, Ndufv2, Nedd4l,
Nfe2, Nop53, Nsmaf, Nsun2, Nup210, Nup93, Nxt1, Pacc1, Papola, Pck2, Popdc2, Ppp1r9b, Ppp3ca, Prc1, Prdx2, Prg2, Prr13, Psma5, Psma6, Psmb3, Psmc1, Psmc2, Psmc4, Psmd2, Psme4,
Ptpa, Ptpn6, Pts, Racgap1, Rack1, Rbm10, Rcor1, Rec114, RGD1563521, RGD1564906, Rnf10, Rnf19a, Rnf7, Rpl23, Rpl32, Rpp14, Rps10, Rps15, Rps6, Rps8, Rpsa, Rrm1, Rrp1, Rsad2, RT1-DMb,
S100a16, S100a9, Samd9, Secisbp2l, Serbp1, Sf3b2, Sh3bgrl3, Smap2, Smox, Snrnp27, Sod1, Son, Sparc, Spop, Srrm2, Stk10, Stmn1, Stt3b, Sumo3, Supt16h, Sypl1, Tagln2, Taldo1, Tardbp, Tcof1,
Tcp11l2, Tfrc, Tln1, Tmcc2, Tmed7, Tmem14c, Tmem204, Tmem256, Tmpo, Tnpo3, Top1, Tprg1l, Trak2, Trim27, Tsc22d4, Ttyh3, Tubb4b, Tubb5, Txn1, Tyrobp, Ube2j2, Ubl3, Ubl4a, Ubr7, Ucp2,
Uhrf2, Urah, Urod, Use1, Usp32, Usp7, Vdac2, Vim, Wbp2, Wdr1, Wdr83os, Xpo7, Ybx3, Ypel4, Zfand6, Zfp260, Zfp36l1, Zfp644
